Gene list: TSPYL2
Species: Homo sapiens
Database: Harmonizome dataset CM4AI KOLF21J CRISPRi Gene Perturbation Atlas
Description: TSPY-like 2. This gene encodes a member of the testis-specific protein Y-encoded, TSPY-like/SET/nucleosome assembly protein-1 superfamily. The encoded protein is localized to the nucleolus where it functions in chromatin remodeling and as an inhibitor of cell-cycle progression. This protein may play a role in the suppression of tumor growth. [provided by RefSeq, Sep 2009] (NCBI Entrez Gene Database, 64061)
Set type: gene perturbation
Association: gene-gene perturbation associations by differential expression of gene A following perturbation of gene B
Measurement: gene expression by RNA-seq

Increased expression (236):
MISP, IGSF22, ARMC12, BHLHA9, EFCAB9, TTLL10, LPAR5, KCNJ16, LRRC74A, BTK, TICAM1, GLUD2, PDYN, ARGFX, MILR1, PDZD9, TNFSF13, SFTPB, DAW1, BCL2L15, ROS1, GPR33, SPHKAP, EIF2S3B, ALDOB,
CYP2E1, NECTIN4, EPOP, CELA3A, SPATA46, PIGZ, IL22RA2, CFHR1, OR51B5, COX4I2, ENPP7, NOTO, SLC6A4, AKR7L, CTRC, CFAP206, PCDHB7, GARIN3, ADAD2, C12orf71, TMDD1, GNLY, RGPD4, MUC20, KRT78,
MYL4, PLXNB3, SYSRN, TMEM151A, GLYATL1B, PERM1, CCL5, TKTL1, PLCH2, OLIG1, GABRA4, MAS1, NTRK1, FOXN4, GATA6, KL, CNTN6, PRG4, MOV10L1, BEST3, GDF9, PNPLA1, GATA3, HTR3D, SLC2A2,
SLC2A7, MUSTN1, C1QTNF9B, SMPX, CSP2, FIMP1, PROZ, SPRR2F, FGFBP2, PGA3, CLIP4, THPO, TRIM60, CLDN5, VIT, DMP1, MTNR1B, RAB44, ROPN1B, NR1I3, LRRC3C, APOBEC4, ADGRG3, ADGRG1, MYH8,
TLR7, ZIC4, ULBP1, ELAVL4, COX6A2, KCNA7, B4GALNT2, C9orf50, NTN5, PLGLB1, NPFFR1, EPO, GPR62, CD28, RGS8, FGF17, APOL3, BIN2, CIB3, LRRC31, OR3A1, ERMN, TCP11X2, SPINK9, TBC1D10C,
ENTPD3, ADAMDEC1, MS4A1, C11orf97, NLRC3, HOPX, SHOX2, DNAJB13, MORC1, BLID, LRRC15, ZC3H12D, TMPPE, TEX35, FAM9C, NRGN, PASD1, TWIST1, OTX1, DES, DCST1, HOXB2, CSTA, GOLGA8H, GOLGA8M,
IRX1, MZB1, PHACTR3, CYP4A22, ZNF804A, TRHR, NLRP3, CASQ1, GPR149, MYH7B, MOBP, PADI1, ANGPTL5, BPIFC, PPP1R3A, LGALS12, IHO1, NR2E3, TRIP12, SRM, SNAPC1, PACRG, TUFM, DUT, TLNRD1,
VARS1, RASL12, MTA1, AKAP11, METTL6, GLUD1, ACBD7, MED13, KCNAB1, EEF2, ADAMTS3, ADARB2, KIF5A, ELF1, SDS, THSD8, DNAAF8, ZMYND15, PSORS1C2, DUSP10, COL12A1, GDPD3, SMAD5, HIPK4, ENPP6,
APBB1IP, RGPD1, ITIH2, C1QTNF1, WWP1, RNPS1, HPGD, PPP1R12B, PTPN6, GAS2L1, LYRM1, PPFIBP2, FBXO17, SMURF1, ANKRD36B, C11orf98, EDEM3, ANKH, TRMT10B, TBPL1, RESF1, CDC73, BASP1, MX1, CRIP1,
MED17, SLC25A46, AIF1, PLRG1, OTUD4, WDR45B, SACK1H, SC5D, H3C2, ASGR1, DNM1

Decreased expression (113):
- LDHD (lactate dehydrogenase D)
- TENT5C (terminal nucleotidyltransferase 5C)
- CASS4 (Cas scaffold protein family member 4)
- MRO (maestro)
- PAH (phenylalanine hydroxylase)
- AKR1D1 (aldo-keto reductase family 1 member D1)
- CYP1B1 (cytochrome P450 family 1 subfamily B member 1)
- AGTR1 (angiotensin II receptor type 1)
- CRLF2 (cytokine receptor like factor 2)
- GNGT2 (G protein subunit gamma transducin 2)
- TRPM1 (transient receptor potential cation channel subfamily M member 1)
- TSKS (testis specific serine kinase substrate)
- RSPH4A (radial spoke head component 4A)
- GIPR (gastric inhibitory polypeptide receptor)
- PROC (protein C, inactivator of coagulation factors Va and VIIIa)
- CFAP53 (cilia and flagella associated protein 53)
- LGALS3 (galectin 3)
- OXT (oxytocin/neurophysin I prepropeptide)
- SUSD2 (sushi domain containing 2)
- HCN2 (hyperpolarization activated cyclic nucleotide gated potassium and sodium channel 2)
- LECT2 (leukocyte cell derived chemotaxin 2)
- CIMAP2 (ciliary microtubule associated protein 2)
- OSTN (osteocrin)
- LRRC36 (leucine rich repeat containing 36)
- SIGLEC15 (sialic acid binding Ig like lectin 15)
- C10orf105 (chromosome 10 open reading frame 105)
- SARDH (sarcosine dehydrogenase)
- TBC1D3I (TBC1 domain family member 3I)
- DMRT1 (doublesex and mab-3 related transcription factor 1)
- SLC6A17 (solute carrier family 6 member 17)
- SLC25A34 (solute carrier family 25 member 34)
- EMP1 (epithelial membrane protein 1)
- CH25H (cholesterol 25-hydroxylase)
- SEL1L2 (SEL1L2 adaptor subunit of SYVN1 ubiquitin ligase)
- DRD3 (dopamine receptor D3)
- PLEKHH1 (pleckstrin homology, MyTH4 and FERM domain containing H1)
- TMEM26 (transmembrane protein 26)
- TMEM81 (transmembrane protein 81)
- NKAIN2 (sodium/potassium transporting ATPase interacting 2)
- LTC4S (leukotriene C4 synthase)
- AGER (advanced glycosylation end-product specific receptor)
- STX10 (syntaxin 10)
- SPDYE21 (speedy/RINGO cell cycle regulator family member E21)
- DVL3 (dishevelled segment polarity protein 3)
- FBRS (fibrosin)
- UPK3BL1 (uroplakin 3B like 1)
- PRKN (parkin RBR E3 ubiquitin protein ligase)
- ZNF527 (zinc finger protein 527)
- SPATC1 (spermatogenesis and centriole associated 1)
- SEMG1 (semenogelin 1)
- PRDX6 (peroxiredoxin 6)
- SS18L1 (SS18L1 subunit of BAF chromatin remodeling complex)
- SEC24B (SEC24 homolog B, COPII component)
- CRIP3 (cysteine rich protein 3)
- CASK (calcium/calmodulin dependent serine protein kinase)
- FAM229B (family with sequence similarity 229 member B)
- CDHR2 (cadherin related family member 2)
- JHY (junctional cadherin complex regulator)
- TMEM14A (transmembrane protein 14A)
- ERAL1 (Era like 12S mitochondrial rRNA chaperone 1)
- OSTF1 (osteoclast stimulating factor 1)
- PDCD2 (programmed cell death 2)
- STXBP3 (syntaxin binding protein 3)
- GNS (glucosamine (N-acetyl)-6-sulfatase)
- GGA3 (golgi associated, gamma adaptin ear containing, ARF binding protein 3)
- ZNF407 (zinc finger protein 407)
- SHISAL2A (shisa like 2A)
- TMEM278 (transmembrane protein 278)
- PTPRN (protein tyrosine phosphatase receptor type N)
- METTL24 (methyltransferase like 24)
- REEP1 (receptor accessory protein 1)
- ACTA2 (actin alpha 2, smooth muscle)
- ECEL1 (endothelin converting enzyme like 1)
- NAP1L1 (nucleosome assembly protein 1 like 1)
- GLRX2 (glutaredoxin 2)
- USP6 (ubiquitin specific peptidase 6)
- PAQR3 (progestin and adipoQ receptor family member 3)
- KRT7 (keratin 7)
- HHIP (hedgehog interacting protein)
- GPR87 (G protein-coupled receptor 87)
- AKAP5 (A-kinase anchoring protein 5)
- SPCS1 (signal peptidase complex subunit 1)
- ZXDB (zinc finger X-linked duplicated B)
- STK11 (serine/threonine kinase 11)
- ZNF711 (ZFX family zinc finger ZNF711)
- SLC2A4 (solute carrier family 2 member 4)
- LYSMD1 (LysM domain containing 1)
- TRIM69 (tripartite motif containing 69)
- PAICS (phosphoribosylaminoimidazole carboxylase and phosphoribosylaminoimidazolesuccinocarboxamide synthase)
- EPC2 (enhancer of polycomb 2)
- GABRA3 (gamma-aminobutyric acid type A receptor subunit alpha3)
- LHFPL4 (LHFPL tetraspan subfamily member 4)
- MSANTD4 (Myb/SANT DNA binding domain containing 4 with coiled-coils)
- LMBRD1 (LMBR1 domain containing 1)
- SEPHS1 (selenophosphate synthetase 1)
- SETDB2 (SET domain bifurcated histone lysine methyltransferase 2)
- CHD7 (chromodomain helicase DNA binding protein 7)
- KNOP1 (lysine rich nucleolar protein 1)
- TRAPPC6A (trafficking protein particle complex subunit 6A)
- GOT1 (glutamic-oxaloacetic transaminase 1)
- FBXL7 (F-box and leucine rich repeat protein 7)
- DAB1 (DAB adaptor protein 1)
- JDP2 (Jun dimerization protein 2)
- SEC23IP (SEC23 interacting protein)
- SLC25A10 (solute carrier family 25 member 10)
- CENPE (centromere protein E)
- IGSF21 (immunoglobin superfamily member 21)
- TOX (thymocyte selection associated high mobility group box)
- RNF166 (ring finger protein 166)
- ZNF737 (zinc finger protein 737)
- ZNF48 (zinc finger protein 48)
- RPS12 (ribosomal protein S12)
- REL (REL proto-oncogene, NF-kB subunit)
